Organism: Homo sapiens
Source: Enrichr library Proteomics Drug Atlas 2023
Set type: proteins whose abundance changes after treatment with a compound
Resource: https://www.nature.com/articles/s41587-022-01539-0

Up-regulated or higher (143):
ABHD14A, ABITRAM, AMOTL1, ANGPTL4, ANKRD39, ANP32A, ARMC7, ATP6V1F, B4GALT5, B4GAT1, BAIAP2, BMP4, CCNB1, CDC20, CENPK, CERK, CERS4, CHCHD4, CIAO3, COA5, COA7, COMMD9, CSNK1G3, CYP24A1, DNAJC6,
DR1, EAF1, EEPD1, ELOC, F2RL1, FADS1, FAM20C, FAR1, FBRSL1, FDFT1, FKBP1A, GAS2L3, GMDS, HMGB2, HMGCS1, HNRNPA1, HPCAL4, HSD17B7, HSP90AB1, IDI1, IFITM3, IL17RB, ITFG2, JPT1, KAT8,
KCTD17, KDM3A, KHDRBS1, KIAA1586, LSS, MAGEF1, MAP7D3, MAZ, MCFD2, MEMO1, MEST, METTL22, MIER3, MIGA2, MIS18A, MOSPD3, MSMO1, MTSS1, MVB12B, MYH2, MYH7, MYLK, NAPB, NARF, NASP,
NDUFA6, NMU, NTN1, NUP62, ODC1, OSER1, PAFAH1B2, PCSK9, PEA15, PFKFB4, PKNOX1, PNPO, POLH, POLR2J, PPIE, PPP2R3A, PRKX, PTMA, RAB4A, RASA4, RBM3, RGN, RNF114, RNF145, RNF220,
RPL26, RPL37A, RPS12, RPS21, S100A2, S100A4, SCARA3, SCD, SELENOI, SESTD1, SET, SIVA1, SLC38A2, SQLE, SUMO1, SUSD2, TANK, TBC1D14, TBC1D16, TCTN2, TIMM8B, TMEM98, TNFRSF1A, TPM1, TPM2,
TPPP, TSR2, TYMS, UBL7, UBQLN2, UNC119B, VIM, WDR20, WNT10B, WNT16, YAF2, YBX3, ZNF224, ZNF513, ZNF557, ZNF646, ZNF776, ZNRF1

Down-regulated or lower (146):
SH3TC2, APOE, PIGL, TMEM179B, MON1B, ZNF623, PIP, PIEZO1, SLC25A16, CDIPT, ZBTB12, YIPF1, HBA1, HRH1, PCSK5, FAM133A, OAF, SNX25, RAB6D, RFX2, JUN, H1-0, ZRSR2, SLC17A5, TTLL4,
VCF1, XRCC5, CRYBG2, BTBD3, CYP4F11, SEC11C, NRBP2, AASS, PRMT6, OSBPL7, NUDT14, HIPK3, NLRP1, MCOLN3, ENPP4, TMEM135, ZNF124, CDK2AP1, IFIT1, NFKBIE, TMEM208, REEP1, IRAK2, CARD10, DOP1A,
ACTA1, B3GALNT2, PLEKHA3, KLF3, ITPRIPL1, PSEN2, HYKK, TNFRSF6B, LAPTM4A, TMEM14C, TYK2, CYP27B1, DEDD, SGSH, WWOX, HSPA14, PLXNA3, TRIM9, ASAH1, BBS1, RECK, PDP2, EPB41L1, ADCY7, FLYWCH1,
ARHGEF28, THBS1, ARHGEF40, FEZ2, SERPING1, TSPAN15, HLA-F, SCMH1, LRP10, SLC67A1, SIRAL1, IFRD1, RAP1B, THBS2, TPCN1, NAAA, KSR2, DEDD2, SFXN5, FBXL8, ALPK3, WARS2, COL14A1, KMT2B, AZGP1,
KCTD18, SLC25A26, ASIC1, MROH6, OGG1, CGNL1, PDE2A, SLC25A28, SYN2, SNRK, LENG9, LRFN4, PSMB9, C1QTNF3, CAPZB, GLI4, CCDC28A, ACTB, IFT22, SEMA3B, MCF2L, CASZ1, TTC17, PMF1, SPTBN5,
TCEANC2, NCKAP1L, FN1, PYGM, ZDHHC8, ZNF594, CMC4, SNX13, PUDP, MXRA7, SNAP91, PLEKHG4, ABTB1, TYSND1, RAB40C, CKM, SLC38A9, MERTK, SERF2, MYH4, VEZT

Set: Pitolisant
